Markers Present In Oligo Opaline Oligodendrocytes PMID26727548
Homo sapiens, Enrichr library HDSigDB Human 2021

Study: PMID:26727548
Set type: gene signatures collected for Huntington's disease research
Resource: https://www.hdinhd.org/

Genes (13):
MBP, PPP1R14A, GJB1, GPR37, CNTN2, MOBP, ASPA, CLDN11, EML1, ST18, TMEFF2, MOG, KCTD13
